CPC014 HCC515 6H-BRD-K19540840-10.0
Homo sapiens, Enrichr library LINCS L1000 Chem Pert

Set type: genes differentially expressed after treatment with a drug or compound
Resource: https://clue.io/

Up-regulated or higher (51):
ABHD2, ACO2, ADRA1A, ANGPT2, ARPP19, AZGP1P1, BRD3OS, CAPN10, CAPZA2, CBLL1, CCHCR1, CCNC, CD86, CDC40, CDC42EP1, COL4A3, CR2, CYTH1, DNAI2, ESR1, FAM20B, FOXM1, FPGS, FZD2, GLO1,
GLRX, HUS1, IL16, KCNK5, LIG3, LSM14A, LST1, MARS1, NCK2, NPHP4, NR0B1, NR0B2, NTRK2, PKLR, PRSS23, PTGDR, RANBP3, SHTN1, TM4SF1, TRIM13, ZNF783, ZNF787, ZNF79, ZNHIT2, ZNHIT3,
ZNHIT6

Down-regulated or lower (69):
- ABCA5 (ATP binding cassette subfamily A member 5)
- ABCA6 (ATP binding cassette subfamily A member 6)
- ACSBG1 (acyl-CoA synthetase bubblegum family member 1)
- ADAMTS7 (ADAM metallopeptidase with thrombospondin type 1 motif 7)
- AKR1B1 (aldo-keto reductase family 1 member B)
- AKR1C1 (aldo-keto reductase family 1 member C1)
- AMACR (alpha-methylacyl-CoA racemase)
- ANKRA2 (ankyrin repeat family A member 2)
- AQP1 (aquaporin 1 (Colton blood group))
- ARHGAP25 (Rho GTPase activating protein 25)
- ARPC2 (actin related protein 2/3 complex subunit 2)
- ASIC2 (acid sensing ion channel subunit 2)
- ATP2B1 (ATPase plasma membrane Ca2+ transporting 1)
- ATP2C1 (ATPase secretory pathway Ca2+ transporting 1)
- ATP5F1D (ATP synthase F1 subunit delta)
- ATP6V1D (ATPase H+ transporting V1 subunit D)
- ATXN1 (ataxin 1)
- BAHCC1 (BAH domain and coiled-coil containing 1)
- BAIAP2 (BAR/IMD domain containing adaptor protein 2)
- BCLAF1 (BCL2 associated transcription factor 1)
- BHLHE40 (basic helix-loop-helix family member e40)
- BRD3 (bromodomain containing 3)
- C10orf95 (chromosome 10 open reading frame 95)
- CA4 (carbonic anhydrase 4)
- CACNA1I (calcium voltage-gated channel subunit alpha1 I)
- CACNB1 (calcium voltage-gated channel auxiliary subunit beta 1)
- CACTIN (cactin, spliceosome C complex subunit)
- CALU (calumenin)
- CARMIL1 (capping protein regulator and myosin 1 linker 1)
- CD6 (CD6 molecule)
- CDC40 (cell division cycle 40)
- CENPS (centromere protein S)
- CFLAR (CASP8 and FADD like apoptosis regulator)
- CYP3A43 (cytochrome P450 family 3 subfamily A member 43)
- DICER1 (dicer 1, ribonuclease III)
- DKK3 (dickkopf Wnt signaling pathway inhibitor 3)
- EIF4E2 (eukaryotic translation initiation factor 4E family member 2)
- EMC7 (ER membrane protein complex subunit 7)
- FAM149B1 (family with sequence similarity 149 member B1)
- FAM153A (family with sequence similarity 153 member A)
- FANCI (FA complementation group I)
- FDFT1 (farnesyl-diphosphate farnesyltransferase 1)
- FKBP1A (FKBP prolyl isomerase 1A)
- FOXN3 (forkhead box N3)
- GATA1 (GATA binding protein 1)
- GTF2E2 (general transcription factor IIE subunit 2)
- HDAC6 (histone deacetylase 6)
- HDGFL3 (HDGF like 3)
- HFE (homeostatic iron regulator)
- HLA-DMA (major histocompatibility complex, class II, DM alpha)
- HNRNPAB (heterogeneous nuclear ribonucleoprotein A/B)
- INPP1 (inositol polyphosphate-1-phosphatase)
- JPT2 (Jupiter microtubule associated homolog 2)
- KIF5C (kinesin family member 5C)
- LINC01565 (long independently transcribed non-coding RNA 1565)
- LPGAT1 (lysophosphatidylglycerol acyltransferase 1)
- NALF1 (NALCN channel auxiliary factor 1)
- NIPSNAP1 (nipsnap homolog 1)
- PHKB (phosphorylase kinase regulatory subunit beta)
- PPIL2 (peptidylprolyl isomerase like 2)
- QTMAN (queuosine-tRNA mannosyltransferase)
- RAC2 (Rac family small GTPase 2)
- RGS10 (regulator of G protein signaling 10)
- SFN (stratifin)
- SH3BP5 (SH3 domain binding protein 5)
- SMNDC1 (survival motor neuron domain containing 1)
- SYNE2 (spectrin repeat containing nuclear envelope protein 2)
- WNT6 (Wnt family member 6)
- ZNF148 (zinc finger protein 148)
